# quercetin-2859

Organism: Homo sapiens
Source: Harmonizome dataset CMAP Signatures of Differentially Expressed Genes for Small Molecules
Set type: small molecule perturbation
Association: gene-small molecule associations by differential expression of gene following small molecule perturbation
Measurement: gene expression by microarray

Increased expression (99):
ABCC3 AKR1C1 AKR1C2 AKR1C3 ALPK1 ATF3 CD82 CDK12 CDKL3 CFLAR CHAC1 COBLL1 CUZD1 CYP1A1 CYP1B1 DCUN1D2 DDIT3 DDIT4 ECE1 ECPAS EDRF1 EGR1 EIF2S2 ERBB2 ETV6
FAS FBXO11 FOSL1 GADD45A GINS4 GNL3L GSK3A GTPBP4 H6PD HMOX1 HPX HSDL2 IL5RA ING4 INHBE IRS2 KIF21B KLHL24 LOC157562 LRRC17 MAFF MAT2A MED18 MIA3 MPP3
MYL4 N4BP2L2 NEDD9 NIPAL3 NUP88 ORAI2 OSGIN1 OVOL2 PIGC PMAIP1 PRICKLE3 PRKDC PVR RAB11B RABGAP1 RBM3 RNASE2 RNF122 RNFT1 RPL31 RSU1 SAMD4A SBNO1 SETD4 SGCB
SH3BP2 SLC1A4 SLC35F5 SLC6A6 SLC7A11 SRSF5 TAF1 TDRKH TEP1 TNFAIP3 TPMT TRIM16 UBE3A UBQLN4 UCN USP22 UTP14A VEGFA ZC3H13 ZFYVE9 ZNF202 ZNF606 ZNF652 ZNF862

Decreased expression (100):
- UTP18 (UTP18 small subunit processome component)
- KRIT1 (KRIT1 ankyrin repeat containing)
- HSPA4L (heat shock protein family A (Hsp70) member 4 like)
- BBS7 (Bardet-Biedl syndrome 7)
- PPWD1 (peptidylprolyl isomerase domain and WD repeat containing 1)
- TDRD7 (tudor domain containing 7)
- SCN1B (sodium voltage-gated channel beta subunit 1)
- SPINK4 (serine peptidase inhibitor Kazal type 4)
- TRABD (TraB domain containing)
- KLF3 (KLF transcription factor 3)
- SLC6A14 (solute carrier family 6 member 14)
- CYP20A1 (cytochrome P450 family 20 subfamily A member 1)
- ACTR6 (actin related protein 6)
- RPAP3 (RNA polymerase II associated protein 3)
- IFT88 (intraflagellar transport 88)
- MFN1 (mitofusin 1)
- LIMA1 (LIM domain and actin binding 1)
- ID1 (inhibitor of DNA binding 1)
- FNBP1L (formin binding protein 1 like)
- FBXW12 (F-box and WD repeat domain containing 12)
- PGGT1B (protein geranylgeranyltransferase type I subunit beta)
- CLPX (caseinolytic mitochondrial matrix peptidase chaperone subunit X)
- CDC7 (cell division cycle 7)
- ITPRID2 (ITPR interacting domain containing 2)
- MSH2 (mutS homolog 2)
- TTC33 (tetratricopeptide repeat domain 33)
- TASOR (transcription activation suppressor)
- DMXL1 (Dmx like 1)
- MTR (5-methyltetrahydrofolate-homocysteine methyltransferase)
- CCNO (cyclin O)
- PCNX4 (pecanex 4)
- MAFB (MAF bZIP transcription factor B)
- TARP (TCR gamma alternate reading frame protein)
- NCAPG (non-SMC condensin I complex subunit G)
- HCFC2 (host cell factor C2)
- HMMR (hyaluronan mediated motility receptor)
- ERBIN (erbb2 interacting protein)
- IFI35 (interferon induced protein 35)
- SLC17A5 (solute carrier family 17 member 5)
- ELP3 (elongator acetyltransferase complex subunit 3)
- UNC50 (unc-50 inner nuclear membrane RNA binding protein)
- TRMT61B (tRNA methyltransferase 61B)
- ORC2 (origin recognition complex subunit 2)
- SLC25A32 (solute carrier family 25 member 32)
- EAF2 (ELL associated factor 2)
- KIF20B (kinesin family member 20B)
- CCNH (cyclin H)
- C5AR2 (complement C5a receptor 2)
- VPS54 (VPS54 subunit of GARP complex)
- CMAS (cytidine monophosphate N-acetylneuraminic acid synthetase)
- FERRY3 (FERRY endosomal RAB5 effector complex subunit 3)
- DENND4C (DENN domain containing 4C)
- PPP4R3B (protein phosphatase 4 regulatory subunit 3B)
- SULT2B1 (sulfotransferase family 2B member 1)
- PHTF1 (putative homeodomain transcription factor 1)
- ABHD3 (abhydrolase domain containing 3, phospholipase)
- OCLN (occludin)
- NBEA (neurobeachin)
- KIF18A (kinesin family member 18A)
- RINT1 (RAD50 interactor 1)
- XRCC3 (X-ray repair cross complementing 3)
- ZFYVE16 (zinc finger FYVE-type containing 16)
- VRK1 (VRK serine/threonine kinase 1)
- TENT5C (terminal nucleotidyltransferase 5C)
- GHR (growth hormone receptor)
- EXOC5 (exocyst complex component 5)
- EFNA1 (ephrin A1)
- GK3 (glycerol kinase 3)
- SFXN1 (sideroflexin 1)
- KLHL2 (kelch like family member 2)
- POLE2 (DNA polymerase epsilon 2, accessory subunit)
- DGCR11 (DiGeorge syndrome critical region gene 11)
- FAM169A (family with sequence similarity 169 member A)
- BAGE (B melanoma antigen)
- LYPD1 (LY6/PLAUR domain containing 1)
- KDM5C (lysine demethylase 5C)
- LTN1 (listerin E3 ubiquitin protein ligase 1)
- OSTM1 (osteoclastogenesis associated transmembrane protein 1)
- TAF5 (TATA-box binding protein associated factor 5)
- CENPE (centromere protein E)
- ZDHHC13 (zDHHC palmitoyltransferase 13)
- MYL5 (myosin light chain 5)
- IRAK4 (interleukin 1 receptor associated kinase 4)
- LINC00115 (long independently transcribed non-coding RNA 115)
- INTS8 (integrator complex subunit 8)
- LRRC20 (leucine rich repeat containing 20)
- AGO3 (argonaute RISC catalytic component 3)
- HELZ (helicase with zinc finger)
- CEP76 (centrosomal protein 76)
- BUB1B (BUB1 mitotic checkpoint serine/threonine kinase B)
- IPO8 (importin 8)
- FIRRM (FIGNL1 interacting regulator of recombination and mitosis)
- CDC27 (cell division cycle 27)
- SPAG1 (sperm associated antigen 1)
- DTWD1 (DTW motif tRNA-uridine aminocarboxypropyltransferase 1)
- CHORDC1 (cysteine and histidine rich domain containing 1)
- BAP1 (BRCA1 associated deubiquitinase 1)
- IFT81 (intraflagellar transport 81)
- GBP2 (guanylate binding protein 2)
- DLGAP5 (DLG associated protein 5)
